# CRCGN015_MCF10A_48H:K14

Organism: Homo sapiens
Source: Harmonizome dataset Carcinogenome Chemical Perturbation Carcinogenicity Signatures
Set type: small molecule perturbation
Association: gene-small molecule perturbation associations by differential expression of gene following small molecule perturbation
Measurement: gene expression by L1000 assay

aspirin 33.1 um perturbation at 48 h in MCF10A (Carcinogenome)

Increased expression (19):
MAP7, PNKP, BTK, GATA3, NR3C1, WASF3, IKBKB, RRP12, STIMATE, ABHD11, SS18, STEAP4, NSMCE4A, NDUFAF3, RPE, SLC29A2, RFC2, MAP3K5, MFSD6

Decreased expression (30):
- PGAM4 (phosphoglycerate mutase family member 4)
- S100A8 (S100 calcium binding protein A8)
- KRT14 (keratin 14)
- PLK2 (polo like kinase 2)
- FASTKD5 (FASTK mitochondrial RNA regulator 5)
- UFM1 (ubiquitin fold modifier 1)
- TPI1 (triosephosphate isomerase 1)
- P4HA1 (prolyl 4-hydroxylase subunit alpha 1)
- TRIM21 (tripartite motif containing 21)
- USB1 (U6 snRNA biogenesis phosphodiesterase 1)
- COX6A1 (cytochrome c oxidase subunit 6A1)
- RPN2 (ribophorin II)
- EHHADH (enoyl-CoA hydratase and 3-hydroxyacyl CoA dehydrogenase)
- ALG11 (ALG11 alpha-1,2-mannosyltransferase)
- GCHFR (GTP cyclohydrolase I feedback regulator)
- CCL3L3 (C-C motif chemokine ligand 3 like 3)
- COL11A2 (collagen type XI alpha 2 chain)
- PGK1 (phosphoglycerate kinase 1)
- COL9A1 (collagen type IX alpha 1 chain)
- CLDN6 (claudin 6)
- PIGZ (phosphatidylinositol glycan anchor biosynthesis class Z (Gwada blood group))
- ADPGK (ADP dependent glucokinase)
- NPTN (neuroplastin)
- MMP13 (matrix metallopeptidase 13)
- CCL4 (C-C motif chemokine ligand 4)
- VKORC1 (vitamin K epoxide reductase complex subunit 1)
- WNT10B (Wnt family member 10B)
- MAD2L1BP (MAD2L1 binding protein)
- PKM (pyruvate kinase M1/2)
- ABTB2 (ankyrin repeat and BTB domain containing 2)
